CRCGN017_MCF10A.TP53.M_24H:F24
Homo sapiens, Harmonizome dataset Carcinogenome Chemical Perturbation Carcinogenicity Signatures

methotrexate 11.04 um perturbation at 24 h in MCF10A.TP53.M (Carcinogenome)

Set type: small molecule perturbation
Association: gene-small molecule perturbation associations by differential expression of gene following small molecule perturbation
Measurement: gene expression by L1000 assay

Increased expression (51):
- COMP (cartilage oligomeric matrix protein)
- ST6GALNAC2 (ST6 N-acetylgalactosaminide alpha-2,6-sialyltransferase 2)
- PTGS2 (prostaglandin-endoperoxide synthase 2)
- SLC27A3 (solute carrier family 27 member 3)
- ABHD6 (abhydrolase domain containing 6, acylglycerol lipase)
- TICAM1 (TIR domain containing adaptor molecule 1)
- MINDY1 (MINDY lysine 48 deubiquitinase 1)
- HERC6 (HECT and RLD domain containing E3 ubiquitin protein ligase family member 6)
- MCM5 (minichromosome maintenance complex component 5)
- CNRIP1 (cannabinoid receptor interacting protein 1)
- AMDHD2 (amidohydrolase domain containing 2)
- FGFR4 (fibroblast growth factor receptor 4)
- POLA2 (DNA polymerase alpha 2, accessory subunit)
- RBKS (ribokinase)
- HBA1 (hemoglobin subunit alpha 1)
- SKIC2 (SKI2 subunit of superkiller complex)
- FN3KRP (fructosamine 3 kinase related protein)
- SH3GLB2 (SH3 domain containing GRB2 like, endophilin B2)
- TCEA2 (transcription elongation factor A2)
- CIDEB (cell death inducing DFFA like effector b)
- CAPN1 (calpain 1)
- PAFAH1B3 (platelet activating factor acetylhydrolase 1b catalytic subunit 3)
- APOL6 (apolipoprotein L6)
- AKR7A2 (aldo-keto reductase family 7 member A2)
- RGS2 (regulator of G protein signaling 2)
- UNG (uracil DNA glycosylase)
- SCCPDH (saccharopine dehydrogenase (putative))
- RARRES2 (retinoic acid receptor responder 2)
- CDC45 (cell division cycle 45)
- UBR7 (ubiquitin protein ligase E3 component n-recognin 7)
- TAX1BP3 (Tax1 binding protein 3)
- IFI27 (interferon alpha inducible protein 27)
- LINC02762 (long independently transcribed non-coding RNA 2762)
- ACAA1 (acetyl-CoA acyltransferase 1)
- INPP4B (inositol polyphosphate-4-phosphatase type II B)
- MAPK3 (mitogen-activated protein kinase 3)
- IL1B (interleukin 1 beta)
- INAVA (innate immunity activator)
- MPDU1 (mannose-P-dolichol utilization defect 1)
- DCK (deoxycytidine kinase)
- QDPR (quinoid dihydropteridine reductase)
- GET1 (guided entry of tail-anchored proteins factor 1)
- REEP1 (receptor accessory protein 1)
- EPHX3 (epoxide hydrolase 3)
- SPATA20 (spermatogenesis associated 20)
- CYB5R3 (cytochrome b5 reductase 3)
- BACE2 (beta-secretase 2)
- SLC25A4 (solute carrier family 25 member 4)
- TSPAN1 (tetraspanin 1)
- BHLHE40 (basic helix-loop-helix family member e40)
- PSMD10 (proteasome 26S subunit, non-ATPase 10)

Decreased expression (112):
KIF20A, PSRC1, UBE2C, PLK1, CDC20, CDKN1B, TOP2A, CCNB1, KIF14, AURKA, HMG20B, NCAPD2, HMMR, LBR, CCNB2, ASPM, TSPAN4, DLGAP5, POLR2I, TIMM9, CDCA3, NOP16, NEK2, CENPA, HJURP,
KIF23, ZNF146, KIF11, KPNA2, NDC80, PDCD5, KIF18A, BIRC5, KIF4A, NOP2, CDKN3, DNAJC2, TSEN2, SMNDC1, CDCA8, CENPE, TRMT13, PTTG1, CDC25B, LSM14A, CDC25C, CLPX, CEP55, LAMB1, DEPDC1,
GPATCH1, PARPBP, CENPF, TPX2, HSPA1A, BORA, NUSAP1, ESF1, BUB1, TMED5, ARHGAP11A, CCNF, MYC, XPO6, PIMREG, PPP2R3C, JMJD6, TROAP, KIF18B, PTK2, GOLGA6L9, NUFIP1, TACC3, PRC1, MKI67,
CCNA2, THOC2, KIAA0586, INTS8, SPC25, ECT2, WDR3, ZNHIT6, UBE2S, RPGRIP1L, NOP14, SPDL1, TWNK, HOXA5, GSPT1, PSME4, MPHOSPH10, CILK1, GRWD1, ZC3H7A, NKRF, EBAG9, UGGT2, BASP1, UTP20,
NRF1, PIBF1, NLK, ZNF23, WNT10B, MARK3, KIF15, UBR5, ZNF587B, NOL10, FJX1, H2AJ
